A549_GSK-LSD1 2HCl_100nM_24h
Homo sapiens, Harmonizome dataset Sci-Plex Drug Perturbation Signatures

GSK-LSD1 2HCl 100nM perturbation in A549 cell line at 24h timepoint (Sci-Plex)

Set type: drug perturbation
Association: gene-drug perturbation associations by differential expression of gene following drug perturbation
Measurement: gene expression by RNA-seq

Increased expression (500):
KRT8, SCD, AKR1B10, NCOA3, BSG, FTL, SYT1, TOP2A, AKR1C2, USP34, PKM, DYNC1H1, PDE4B, ACTN4, GCLM, PPIB, COL5A2, KRT81, CALR, KRT7, FTH1, GAPDH, PDE3A, SPTBN1, CENPF,
CANX, HSP90B1, DCBLD2, S100A10, CNTN1, UBL4A, NCAPG2, FGFR1, HSP90AA1, AKR1C1, NQO1, YWHAE, ALCAM, KMT2E, TUBA1B, ASAP1, VCL, BAZ1B, CCDC88A, RPL30, AVL9, SRPK2, TM7SF3, SLC7A11, DST,
PKN2, TAF15, RPL8, RPS6, SLC35F3, SLC12A2, RPLP1, ASPM, DIAPH2, CLU, TPI1, PHIP, TEAD1, MKI67, S100A4, BRCA1, RFX3, ARPP19, AURKB, FADS2, UBTF, VIM, ZBTB38, RAD51B, ALDH3A1,
CPLX2, PCNX4, ENO1, CMIP, PLEKHA5, DYM, SMC4, PSMC4, TGOLN2, TMED8, RPL31, NRIP1, NCOA2, ZSWIM6, CDK6, HIPK2, SH3KBP1, CTSD, MYO18A, KRT18, CLDN1, RSL1D1, FBXO11, HSPA4, XPR1,
TOP6BL, RECQL, NONO, AURKAIP1, IPO9, NUP210, MRPL13, RNFT2, BUD23, CALM2, RSF1, MYO5A, LMAN2, TNFRSF10A, DKK1, PLD5, PBRM1, CST3, LMF2, SNX1, MBOAT7, CD151, AURKA, BUB1, INO80,
YIF1B, VCAN, GSTP1, KDELR1, POLE, AUP1, PKP4, UBXN4, PDIA6, RRBP1, RPL29, CCT3, PSEN1, RANBP2, SFTPA2, SSR4, EMP3, MAP1B, RPL37, PTPRF, WDR62, RASAL2, TNFRSF1A, KIF14, LASP1,
SMC6, PPP6R2, ITGA2, TBC1D8, MTDH, STK24, PTEN, XRCC6, ACTR2, METTL8, PROCR, PTMA, NEDD8, ALDH1A1, RPS19, AGR2, SKAP2, CKAP4, HEXA, SLC38A2, CHD9, PYGB, COG4, RPS29, TBC1D22A,
PHB1, RPS5, OSGIN2, NIPBL, MYL6, SERPINE1, PLOD2, SEMA4G, MMS22L, ANLN, NCOR2, PANK3, ZEB1, TMPO, PPP1R12A, TM2D1, SLC41A2, NCAPD2, NTS, LTAP1, CHD4, CEP89, DCAF7, G6PC3, GGT1,
MDN1, P4HA1, MED13, KIF4A, BCAS3, CLTC, RIC1, NHS, MBD4, HTATSF1, IMMP2L, POLR1A, HUWE1, PBX1, PRELID1, TNPO2, XRCC3, GULP1, WIPF2, HP1BP3, PNPT1, KIF18A, HADHA, MIER1, ARHGAP11B,
NACA, SLCO3A1, RTN3, TAF1D, ROBO1, PLEKHB2, PLCB1, GPATCH2, RPL23A, H1-3, CYBC1, VKORC1L1, COA1, NFX1, RFX7, CCND1, NTRK3, SLC38A1, NAP1L1, PPP4R1, RPS23, POLDIP2, B4GALT5, GAB2, CCNJL,
ZRANB3, PHF20, PDE6D, SFMBT2, WDR75, CEMIP, PPP1CA, NIPSNAP1, KIAA1549, SLC6A6, KCTD1, SP3, MACROD2, PLP2, STXBP4, POLR1B, CBX5, IL17RA, ANXA4, TOMM7, CEP290, CENPA, AAK1, ANKRD17, NFIB,
IER3, UBE2S, PTPN12, ENPP1, MMP7, STAU2, SFPQ, TMBIM6, SEL1L, C2CD5, PRDX1, CLPX, CCT2, RBMS1, DHX15, FLNA, PRSS23, CCAR1, SLC25A1, ACTR1A, BAIAP2L1, DYNC2H1, MUSK, XRRA1, RRP1B,
BICC1, ZNF146, RRP36, ABCD3, MSH2, ERC2, CDPF1, KPNA6, MORC4, CASD1, UTRN, EIF6, U2SURP, FLII, SLC4A7, GON4L, CACNG8, RBL1, PFN1, WDSUB1, RBM26, NR2C1, ZC3HC1, DDB2, NGLY1,
SIMC1, FANCD2, SCAPER, KIF18B, SSBP1, SAMD5, FRS2, GFOD2, GDE1, JMJD8, POLK, SPART, NAT8, ARPC5, NMT2, CYB561A3, FTO, RHOBTB1, DMWD, ICE2, FBXO17, ATXN7, BRD3, MKNK2, RBM25,
SYNGR2, SYNJ2BP, GRB2, FRK, RPS2, EMP2, PDIA4, NOTCH3, SAE1, SLC5A6, SEC23B, RRM1, TMEM41B, MAP3K10, GNAS, ZNF451, HMOX1, KLF13, OAZ1, TSC22D1, SLC6A4, CHCHD3, DMAC2L, KTN1, RPL3,
UBE2G2, ERC1, PTGR1, DCTN4, TMED7, TBCD, MARCHF6, SLC9A7, ACSF2, KIAA0753, PLPP1, ASCC1, TMEM165, MCM4, SEPTIN11, KDELR2, BFAR, PLD3, IPO7, RPN2, IL1R1, BIRC6, PRAG1, UBE2D3, BRD1,
PTAR1, ARHGAP21, RAB2A, ABHD2, PRP4K, SMU1, TOMM70, CLASRP, CNOT4, TBL1XR1, BAZ2B, CLIC4, ATP6V0A1, PPIG, PRKCSH, SBF2, LIN54, KIF2C, IFT74, CDK5RAP1, CHURC1-FNTB, HSPA5, TBXAS1, FXYD5, MMAB,
SNAP25, EIF2AK3, KPNA3, SH2D3A, GPR137B, FANCA, EXO1, USP53, TCF25, MRPL41, RSRC2, GLG1, HNRNPUL1, DCTN1, MIDN, NUCB1, SAR1A, UQCRC2, ALDH1L2, DAD1, PSMD7, GRAMD1B, RNPEPL1, SERPINE2, TFPI2,
PHRF1, GALNT2, ELOVL5, DNM1, NUMB, FBXL5, HNRNPK, SLFN11, SRGN, CLOCK, ARMC7, GLYR1, PARK7, TPX2, XYLB, DNAJA2, PDGFD, CHCHD2, HIPK1, RUFY1, GAN, DENND1B, WWC3, NR2F2, NLRP2B,
VPS29, HERPUD2, DNMBP, TBC1D4, TXLNA, PBX3, SLC1A5, SLMAP, TUSC3, SUN2, EIPR1, AFF4, ZER1, INPP4A, INTS7, SSR2, USP22, STAT1, SPACA6, SENP7, BCL2, KHDRBS1, STK39, IFT81, SF3B2

Decreased expression (500):
ABCC3 ZBTB20 PCDH9 DOCK5 ARHGEF28 FN1 PARD3 NCOR1 PDE4D THSD7A PTPRK CUX1 RHPN2 SRGAP1 CRK SLC39A11 MCU MED13L RAB10 FRMD3 METTL16 FMNL2 ABCC2 NEDD4 IGF2BP3
RBM6 SMAD3 YWHAZ NF1 WWC1 PDE10A PALLD PDE8A SEMA3C MYO1E NSMCE2 NR3C1 NRG1 TACC2 MTUS1 TRIO TXNRD1 PRKDC FCGBP HIP1 ELMO1 GPCPD1 CNTNAP3B RAP1B FGD6
LIMCH1 FAM107B EHBP1 ZFHX3 KYNU PDXK ADCY9 BLVRB ATXN2 TFPI SEPTIN6 RAB1A ASH1L LPGAT1 SLC22A3 PPP1R9A LARP1 GSR BMPR1B RALGAPA1 ARHGAP26 CELF1 FAF1 SND1 ELF2
TXN2 PDLIM5 ANXA2 SGMS1 TRPM7 USP32 STRN PARD3B PSD3 AGFG1 USP36 ALDH3B1 MPG RORA SH3RF1 ATXN7L1 FOCAD RBFOX3 GRAMD1A THADA EPB41L1 PAPSS2 PLA2G4A SETBP1 TNRC6B
PTPRA PTBP3 UNC13B TTC28 EPS8 ARHGAP24 SH3D19 MEGF9 LMTK2 NT5C2 ANK3 VPS13C ABTB2 RPS6KC1 N4BP2L2 ARHGAP42 FHIT KIF13A MAP3K20 UBE2D2 GPR39 TLK2 HECW1 ZNF638 HOMER2
MAP7 MAML3 ROCK2 PCDHB16 DUSP16 PUS7 ARFGEF2 CAPNS1 ATP8B1 CPT1A TAOK3 FCHSD2 LSM14A TPM3 UBAP2 SPG11 ATM MTCL1 EIF4G3 AGO2 WAC ERBIN BCL9L SUCLG2 RPL38
CNKSR3 SINHCAF HEATR5B RAPH1 CLIP2 MICU1 JMJD1C ITGA3 PLCB4 LRBA FRYL KIF13B GMDS AXL VPS13A ATL2 PHLPP1 AREG FBXW11 UBE3C ARMH3 DICER1 SNX14 AGAP1 EEIG1
NLK NINL ZNF331 ANKRD28 PPP1R13B ST3GAL2 PTGES3 TRIM56 GFPT1 LGR4 HECTD1 BRAF MGA CNNM2 PAWR KPNB1 AP1S3 CDK19 RC3H1 TP63 AGO3 OLA1 MFHAS1 CACNA2D1 PTCD3
GLE1 ARID1A AKAP10 FAM13A FAM222B CBR4 HECTD4 KDM2A BMPR2 PIP5K1A GNB1 GTF2IRD1 XPO7 SHANK2 APP DENND4C MTFMT ARID1B SPECC1 ARHGAP12 SPAG9 TRIP12 PHC3 DNPEP VPS35
LLGL2 CEP192 LDHB BOD1L1 TPR PMEPA1 AKAP13 HKDC1 LMBR1 OSBPL9 RGS17 ATXN1 KIFC3 ITGB1 CYFIP1 UPF3B HDLBP PPP2R5E LRMDA SETD2 CASK TJP1 FANCC RAPGEF1 FGA
MLLT3 MYOF CUL5 MPRIP ARL4C TNRC6A RBFOX2 CMTM8 EYA4 ZCCHC8 ACIN1 MECP2 DOCK1 VPS72 RAP1GAP2 MGLL MFF ELP3 TAX1BP1 WWTR1 DLGAP3 FOXK2 LRIF1 IDH1 PGK1
PLEKHM2 MDM2 RBPJ ARFGEF1 MAP2K5 IRS2 GNG12 TMEM245 MAP4K3 LRRK2 NUDT19 PUM1 CLASP2 LDLRAD4 RNF216 SLC45A4 ARHGEF3 ITGB5 RIN2 NUP214 CRIM1 RBM39 LARP1B DLG1 SLC2A3
WDR59 GALK2 SPINT2 USP9X CCDC91 MNAT1 ZNF33A RNASE12 SMC5 PRKAA1 PAPPA JARID2 COIL SIPA1L3 FBXL2 WDPCP TNS3 SEMA4D PDE1C CDC27 TUBGCP5 UBR5 TOPBP1 WASF2 GCFC2
UBE2E2 SMURF1 MTHFD1L PRELID2 RAB3GAP2 SPIDR UBA6 AFF1 MLEC ASCC3 FAM177A1 UBR1 DHTKD1 NAA15 NPAS2 BBX GATAD2B GCNT3 PTK2 TTC7A OFD1 EPN2 ERBB3 EPB41L5 TKT
MAPK14 UIMC1 TMTC2 MBTPS1 NAMPT RPS24 PDK3 NFAT5 DARS1 CFH RRAS2 VPS53 TUFM CTNNA1 MDM4 RABEP1 PTGES2 PUM3 RBBP6 PIBF1 NEO1 POLG2 KMT2A TPT1 CLINT1
ARHGAP5 BAZ2A CRTC1 DDX52 IGSF11 CABLES1 TCF7L2 PHTF2 TM4SF4 ITSN2 PLS1 TUBB ABCC4 GSK3B ACVR1 XPO1 PICALM EIF2AK2 C5 NEMF GGNBP2 ZCCHC10 COL4A5 FNDC3A GABPB1
COP1 MARF1 SEC14L1 SDCCAG8 EML2 TUBD1 GPHN GOLM1 DAPK1 WDR20 CDC42BPA ACOT7 MBD5 PCED1B CAMK2D DNAAF9 ZMYM2 ILKAP UBE2O WDR45 TASOR2 CDCA2 ITGA6 RSBN1L PDE8B
SPAG7 ARL8B SH3RF2 WWP1 NT5DC3 DYNC2I1 STXBP5 CMC2 KRTAP11-1 KIAA0232 ZCCHC7 PRTG NPEPPS NUP160 ZBTB1 SUPT16H KLF5 WDR33 GBE1 RAB31 CP INAVA PRC1 RREB1 PANK2
PHACTR2 KLHL5 SREBF2 SLC39A14 DCAF10 ZSWIM7 PLS3 OSMR PROC ORC3 LTBP1 B4GALT1 BZW1 PHAX UBE2K MICAL3 DNAJC7 PDXDC1 MSH3 MCTP1 EIF3B CATSPERB SYNE2 ZFP64 RARS1
MCM3AP COL4A6 PRKAG2 CREBBP BAX EPC1 KIF21A PRPF8 ZBTB4 KLF3 TCERG1 PUM2 SEC22A JADE1 NIPSNAP2 TCF12 GALM DHX33 SYNRG MFSD6 VPS8 SNX9 NUFIP2 POM121C RNF130
